Diisopropyl Fluorophosphate-3.75 mg/kg in Water-Rat-Heart-3d
Rattus norvegicus, Enrichr library DrugMatrix

Set type: genes differentially expressed in rat or human cells and tissues after a compound
Resource: https://ntp.niehs.nih.gov/drugmatrix/

Up-regulated or higher (310):
Klc1, Dusp5, Cog3, Rabl6, Ddc, Eif3g, Retsat, Cdadc1, Irx4, Prodh1, Msl3, Psme4, Eif5, Dmac2, Golga7, Dsp, Cabcoco1, Rps3a, Kcnk3, Psmc2, Tcp1, Sf3b2, Pxmp4, Cd63, Exosc4,
Hbs1l, Prkra, Ucp2, Cryab, Tsen15, Lzts2, Timm23, Hadh, Hmgn3, Ptp4a3, Cisd1, Crat, Fundc1, Decr1, Lman2l, Bri3, Tmem82, C10h17orf58, LOC120102456, Acadm, Nol3, Aldh6a1, Atg16l1, Tmed2, Cox10,
Tmem147, Ctnnal1, Casq2, Mvk, Mfn2, Cox17, Cpt1a, Itm2c, Pecr, Coq7, Marchf6, Ppp1r14c, Slc25a3, Ccdc47, Pccb, Kat2b, Stat3, Acadl, Bckdk, Kansl2, Hadhb, Usp5, Clk4, Nudt4, LOC120101643,
Nisch, Rab29, Mbtps1, Atp6v0e2, Mylk3, Rin2, LOC100910558, Psmd3, Ppp2ca, Eif4g2, Btbd10, Khdc4, Tnni3k, Itgb1bp2, Pi4ka, Fitm1, Tns1, Ctsh, Isyna1, Egln1, Gnb1, Cox14, Timm21, Nfib, Efnb3,
Ivd, Atp5f1d, Acad8, Slc6a8, Clpx, Prps1, Glod5, Ttc1, Ndufb8, Folr1, Tnfsf12, Btbd1, Adora3, Fos, Snw1, Plk2, HIAT1, Akt2, Efr3a, RT1-Da, Entpd4, Gja1, Lamp1, Dlc1, Stmp1,
Mbd3, Coa5, Rtl8a, Dst, Fitm2, Lias, Rexo2, Dars1, Pttg1ip, Pmm2, Use1, Ndufa10l1, Aqp7, Ttc13, Plxnb1, Maf1, Clu, Pnpla2, Atp5f1a, Hrc, Emc2, Hspa8, Doc2g, Phb2, Rbpms,
Pdk1, Rnps1, Echs1, U2surp-ps1, Nnt, Ppp1cb, Txnip, Atp1b1, Ppp1ca, Ndufb11, Tmem65, Acat1, Tsen34, Acsl1, Ldb3, Rrp7a, Pacsin2, Hdac5, Plcg1, Rere, Psmd2, Atp5f1c, Hprt1, Mrpl17, Ddi2,
Tfam, Trim72, Mrpl43, Mfn1, Ankmy2, Atf3, Tmem14c, Psmd4, Otud4, Adprhl1, Parp1, Prpsap2, Ehd4, Rps17, Rac1, Osbp, Nrbp2, Vdac2, Mrps14, Mrpl16, Nexn, Puf60, Rrad, Scoc, Dusp2,
Depp1, Acadvl, Pdcd6, Cxxc5, Kcna2, Dpp7, Hfe, Pole4, Lage3, Cops4, Tigar, Snrnp27, Fuom, Tp53i13, Mtm1, Emc10, Tspan3, Agl, Ndufa5, Egln3, Schip1, C20h6orf136, Slc30a9, Gbe1, Tmem38a,
Itga7, Psma1, Uqcc2, Tln2, Kansl3, Macrod1, Slco2b1, Sts, Ubqln4, Ak3, Mrps18b, Cdc5l, Atad1, Immt, Psma4, Mfge8, Ttn, Bsg, Larp4b, Pigu, Cpeb4, Ndufaf8, Prxl2b, Gpc1, Phldb1,
Sirt5, Ddit4l, Cops9, Mrfap1, Dkk3, Slc4a3, Serf2, Btg2, Slc38a2, Smim7, Ube2g1, Irf1, Ywhah, Grpel1, Sdhb, G0s2, Mtus1, Atp5mc1, Pcca, Idh3g, Cox8b, Acaa2, Fam111a, Mcrip2, Akr1a1,
Bzw2, Ube2j2, Fhl2, Ldhb, Mrpl10, Arl2bp, Rxrg, Ptpn11, Taldo1, Mgp, Ccng1, Rnh1, Nap1l4, Fbxo6, Wdr1, Rcan2, Coq10a, Tmem109, Jade1, Tmem50b, Psmb7, Samm50, Rfx7, Dhrs7c, Phospho1,
Dync1i2, Trim63, Psmb10, Zfp36l1, Suclg1, Ankrd9, Wdr83os, Rab11b, Srp68, Ngdn

Down-regulated or lower (290):
Abra, Acads, Acss2, Acta1, Actn2, Acvrl1, Adam15, Agpat1, Aifm1, Akr1b1, Akt1, Alas2, Alb, Alpk3, Amfr, Anapc5, Ankrd13c, Anxa1, Aoc3, Apoc1, Araf, Arap1, Arhgap8, Arl1, Atp5mc3,
Atp5mf, Atp5pb, Atp5po, Atp6v1f, Baat, Bag3, Banf1, Bckdhb, Bpgm, Bud31, Calm2, Capn15, Casq1, Cav1, Cavin1, Ccdc80, Ccn2, Cd48, Cd74, Cdkn2c, Cdv3l1, Chchd3, Chpt1, Chst10, Churc1,
Cidea, Ckm, Clns1a, Cnn3, Col4a1, Col4a5, Col5a1, Col5a3, Col6a1, Col6a3, Copa, Cotl1, Cox5a, Cox7b, Csrp3, Ctla2a, Cycs, Dab2ip, Dcn, Dennd5a, Dlat, Dnajc15, Dnajc8, Dram2, Dstn,
Dusp3, Dynll1, Ece1, Eef1g, Ehd1, Ehd2, Eif2s2, Eif3h, Eif4a1, Eln, Esam, Esd, Etfb, Faap24, Fabp4, Fam120a, Fam162a, Fhl1, Fkbp1a, Fmc1, Fth1, Gc, Glul, Gpx3, Grn,
Guk1, H1f0, Hdip1, Hhatl, Hmga2, Hmgb1, Hmgb2, Hnrnpm, Hp, Hsbp1, Hspb3, Hspb6, Hspb8, Hspe1, Ibsp, Idh3a, Ifngr1, Igfbp5, Inhbe, Ipo7, Isg20l1, Itgb1, Kdelr2, Khk, Kmt2b,
Lamb1, Lamtor4, Ldha, Ldhal1, Lgals1, Lmcd1, Lmod2, Loxl1, Ltap1, Ltbp4, Lum, Lyz2, Mag, Mdh2, Mfap5, Mlip, Mpc1, Mrpl27, Mrps23, Msrb1, Mxd4, Myadm, Myl3, Ndfip1, Ndufa3,
Ndufb10, Ndufb5, Ndufs2, Ndufs6, Ndufs7, Ndufv2, Nedd4, Neurl2, Nfkb1, Nid2, Nit2, Nlgn2, Nme2, Nrep, Ola1, Ostf1, Pabir1, Pacc1, Papss1, Pcmtd2, Pcolce, Pde4dip, Pdia3, Pdpk1, Pfkm,
Pgam1, Pgk1, Phpt1, Pklr, Pkp2, Plec, Pofut2, Poglut3, Polr2f, Popdc2, Ppif, Ppp1r3c, Prc1, Prdx2, Prelid1, Prpf6, Prph, Psma6, Psmc4, Psmd6, Ptcd3, Pts, Pxdn, Qki, Rab11a,
Rab6a, Rack1, Ramp2, Ran, Rangrf, Rbis, RGD1561181, Rheb, Rhoc, Rnase4, Rnf10, Rpl10, Rpl10a, Rpl12, Rpl29, Rpl32, Rpl39, Rpl6, Rps11, Rps20, Rps6, Rps8, Scn4a, Sdcbp, Sdhd,
Selenof, Sert1, Sgcb, Sh2d3c, Sh3bgr, Shisa5, Slain2, Slc25a4, Slc4a1ap, Slpi, Smad5, Smpd1, Snrpel1, Snx5, Sod1, Son, Sorbs1, Sorbs2, Sparc, Sparcl1, Spink8, Sptbn1, Src, Stmn1, Sub1,
Sulf2, Swi5, Sypl1, Tacr1, Tagln2, Tbca, Tcea3, Tceal8, Tceal9, Tcf4, Tcp11l2, Tgoln2, Timm10, Tle5, Tm9sf2, Tmcc2, Tmed9, Tmem50a, Tmod3, Tnfrsf12a, Tpm1, Tpm4, Tpt1, Trim35, Tsc22d1,
Tsc22d3, Tubb5, Uba2, Ube2g2, Ugp2, Uqcrh, Vdac3, Vegfb, Vim, Vps51, Wbp1l, Wsb2, Xirp1, Ybx1, Ybx3
